Gene list: Pimitespib_LS 180
Species: Homo sapiens
Database: Harmonizome dataset Tahoe Therapeutics Tahoe 100M Perturbation Atlas
Description: Pimitespib perturbation in LS 180 cell line (Tahoe Therapeutics)
Set type: drug perturbation
Association: gene-drug perturbation associations by differential expression of gene following drug perturbation
Measurement: gene expression by RNA-seq

Increased expression (100):
- HSP90AA1 (heat shock protein 90 alpha family class A member 1)
- FTL (ferritin light chain)
- EXT1 (exostosin glycosyltransferase 1)
- MT2A (metallothionein 2A)
- RPL35A (ribosomal protein L35a)
- LDHA (lactate dehydrogenase A)
- EMP1 (epithelial membrane protein 1)
- KRT18 (keratin 18)
- MARCHF3 (membrane associated ring-CH-type finger 3)
- SQSTM1 (sequestosome 1)
- LGALS3 (galectin 3)
- LOC102724023 (glutamine amidotransferase class 1 domain containing 3B)
- CD55 (CD55 molecule (Cromer blood group))
- CEACAM5 (CEA cell adhesion molecule 5)
- DNAJA1 (DnaJ heat shock protein family (Hsp40) member A1)
- EGFR (epidermal growth factor receptor)
- PGK1 (phosphoglycerate kinase 1)
- TPT1 (tumor protein, translationally-controlled 1)
- PTPRK (protein tyrosine phosphatase receptor type K)
- HSPD1 (heat shock protein family D (Hsp60) member 1)
- FOSB (FosB proto-oncogene, AP-1 transcription factor subunit)
- ACTG1 (actin gamma 1)
- PPP1R15A (protein phosphatase 1 regulatory subunit 15A)
- NAB1 (NGFI-A binding protein 1)
- FOS (Fos proto-oncogene, AP-1 transcription factor subunit)
- LAMA4 (laminin subunit alpha 4)
- SVIL (supervillin)
- TPM4 (tropomyosin 4)
- RPL7 (ribosomal protein L7)
- ENO2 (enolase 2)
- UNC13B (unc-13 homolog B)
- ANXA1 (annexin A1)
- RIGI (RNA sensor RIG-I)
- CRY1 (cryptochrome circadian regulator 1)
- RPL9 (ribosomal protein L9)
- INTS6 (integrator complex subunit 6)
- HNRNPA2B1 (heterogeneous nuclear ribonucleoprotein A2/B1)
- MYL6 (myosin light chain 6)
- MT1X (metallothionein 1X)
- RPS8 (ribosomal protein S8)
- TUBB4B (tubulin beta 4B class IVb)
- ALCAM (activated leukocyte cell adhesion molecule)
- RPS13 (ribosomal protein S13)
- CALM1 (calmodulin 1)
- PPP3CA (protein phosphatase 3 catalytic subunit alpha)
- MUC17 (mucin 17, cell surface associated)
- UBC (ubiquitin C)
- KLF5 (KLF transcription factor 5)
- KRT19 (keratin 19)
- RPL23 (ribosomal protein L23)
- HSPH1 (heat shock protein family H (Hsp110) member 1)
- JUN (Jun proto-oncogene, AP-1 transcription factor subunit)
- TUBA1B (tubulin alpha 1b)
- SPDYA (speedy/RINGO cell cycle regulator family member A)
- WHRN (whirlin)
- CRIM1 (cysteine rich transmembrane BMP regulator 1)
- TRIB1 (tribbles pseudokinase 1)
- RPL31 (ribosomal protein L31)
- CATSPERB (catsper channel auxiliary subunit beta)
- LMNA (lamin A/C)
- PSD3 (pleckstrin and Sec7 domain containing 3)
- PRDX1 (peroxiredoxin 1)
- HBEGF (heparin binding EGF like growth factor)
- ENO1 (enolase 1)
- EEF1G (eukaryotic translation elongation factor 1 gamma)
- HLA-A (major histocompatibility complex, class I, A)
- MRPS6 (mitochondrial ribosomal protein S6)
- MLF1 (myeloid leukemia factor 1)
- RPLP0 (ribosomal protein lateral stalk subunit P0)
- S100A10 (S100 calcium binding protein A10)
- MT1E (metallothionein 1E)
- GULP1 (GULP PTB domain containing engulfment adaptor 1)
- RPS10 (ribosomal protein S10)
- SGMS2 (sphingomyelin synthase 2)
- ISG15 (ISG15 ubiquitin like modifier)
- RALGPS2 (Ral GEF with PH domain and SH3 binding motif 2)
- PRDX2 (peroxiredoxin 2)
- LURAP1L (leucine rich adaptor protein 1 like)
- IFIT2 (interferon induced protein with tetratricopeptide repeats 2)
- GAREM1 (GRB2 associated regulator of MAPK1 subtype 1)
- RPS23 (ribosomal protein S23)
- NFKBIA (NFKB inhibitor alpha)
- CXCL8 (C-X-C motif chemokine ligand 8)
- GNPDA1 (glucosamine-6-phosphate deaminase 1)
- HILPDA (hypoxia inducible lipid droplet associated)
- GSTP1 (glutathione S-transferase pi 1)
- PRG2 (proteoglycan 2, pro eosinophil major basic protein)
- IL33 (interleukin 33)
- CYSTM1 (cysteine rich transmembrane module containing 1)
- IER3 (immediate early response 3)
- ABTB2 (ankyrin repeat and BTB domain containing 2)
- PA2G4 (proliferation-associated 2G4)
- BTG1 (BTG anti-proliferation factor 1)
- CLDN4 (claudin 4)
- PIK3R3 (phosphoinositide-3-kinase regulatory subunit 3)
- OAZ1 (ornithine decarboxylase antizyme 1)
- UBB (ubiquitin B)
- AFF1 (ALF transcription elongation factor 1)
- SIK3 (SIK family kinase 3)
- MYADM (myeloid associated differentiation marker)

Decreased expression (100):
- RPS2 (ribosomal protein S2)
- CEMIP (cell migration inducing hyaluronidase 1)
- TNS4 (tensin 4)
- DSCAM (DS cell adhesion molecule)
- MDM2 (MDM2 proto-oncogene)
- GPHN (gephyrin)
- HSPA5 (heat shock protein family A (Hsp70) member 5)
- GOLGA4 (golgin A4)
- RNF43 (ring finger protein 43)
- SLC7A11 (solute carrier family 7 member 11)
- RPS6 (ribosomal protein S6)
- PTMA (prothymosin alpha)
- ZFAND3 (zinc finger AN1-type containing 3)
- TNFRSF10B (TNF receptor superfamily member 10b)
- NPSR1 (neuropeptide S receptor 1)
- RBM39 (RNA binding motif protein 39)
- AGAP1 (ArfGAP with GTPase domain, ankyrin repeat and PH domain 1)
- MED13L (mediator complex subunit 13L)
- PNISR (PNN interacting serine and arginine rich protein)
- GPRC5A (G protein-coupled receptor class C group 5 member A)
- NPM1 (nucleophosmin 1)
- NDRG1 (N-myc downstream regulated 1)
- PUM2 (pumilio RNA binding family member 2)
- SETD5 (SET domain containing 5)
- ANKRD11 (ankyrin repeat domain 11)
- SPTBN1 (spectrin beta, non-erythrocytic 1)
- FLNB (filamin B)
- ZNF292 (zinc finger protein 292)
- DSPP (dentin sialophosphoprotein)
- NCOR1 (nuclear receptor corepressor 1)
- ITGA6 (integrin subunit alpha 6)
- PRSS3 (serine protease 3)
- PPP2R2A (protein phosphatase 2 regulatory subunit Balpha)
- EPCAM (epithelial cell adhesion molecule)
- PRELID2 (PRELI domain containing 2)
- SCD (stearoyl-CoA desaturase)
- FAM13A (family with sequence similarity 13 member A)
- ANTXR2 (ANTXR cell adhesion molecule 2)
- KMT2E (lysine methyltransferase 2E (inactive))
- YWHAZ (tyrosine 3-monooxygenase/tryptophan 5-monooxygenase activation protein zeta)
- GAPDH (glyceraldehyde-3-phosphate dehydrogenase)
- SLCO1B3 (solute carrier organic anion transporter family member 1B3)
- MUC6 (mucin 6, oligomeric mucus/gel-forming (gene/pseudogene))
- NFIA (nuclear factor I A)
- PIGR (polymeric immunoglobulin receptor)
- SHROOM3 (shroom family member 3)
- SBF2 (SET binding factor 2)
- HSD17B12 (hydroxysteroid 17-beta dehydrogenase 12)
- TXNIP (thioredoxin interacting protein)
- APBB2 (amyloid beta precursor protein binding family B member 2)
- COG5 (component of oligomeric golgi complex 5)
- KDM7A (lysine demethylase 7A)
- VMP1 (vacuole membrane protein 1)
- ABHD2 (abhydrolase domain containing 2, acylglycerol lipase)
- PRRC2C (proline rich coiled-coil 2C)
- CD46 (CD46 molecule)
- RNF145 (ring finger protein 145)
- TRIM2 (tripartite motif containing 2)
- KMT2C (lysine methyltransferase 2C)
- LUC7L3 (LUC7 like 3 pre-mRNA splicing factor)
- CADPS (calcium dependent secretion activator)
- PABPC1 (poly(A) binding protein cytoplasmic 1)
- PTEN (phosphatase and tensin homolog)
- MBD5 (methyl-CpG binding domain protein 5)
- NF1 (neurofibromin 1)
- ARHGAP32 (Rho GTPase activating protein 32)
- ESRP1 (epithelial splicing regulatory protein 1)
- ARL15 (ARF like GTPase 15)
- DSG2 (desmoglein 2)
- PAN3 (poly(A) specific ribonuclease subunit PAN3)
- CTNNB1 (catenin beta 1)
- WAC (WW domain containing adaptor with coiled-coil)
- PTBP3 (polypyrimidine tract binding protein 3)
- KIF5B (kinesin family member 5B)
- GSK3B (glycogen synthase kinase 3 beta)
- PATJ (PATJ crumbs cell polarity complex component)
- SLC12A2 (solute carrier family 12 member 2)
- TBL1XR1 (TBL1X/Y related 1)
- EREG (epiregulin)
- LRBA (LPS responsive beige-like anchor protein)
- ARHGAP5 (Rho GTPase activating protein 5)
- CLTC (clathrin heavy chain)
- ZMYM2 (zinc finger MYM-type containing 2)
- GARS1 (glycyl-tRNA synthetase 1)
- ANXA2 (annexin A2)
- ITPR2 (inositol 1,4,5-trisphosphate receptor type 2)
- RHPN2 (rhophilin Rho GTPase binding protein 2)
- BIRC6 (baculoviral IAP repeat containing 6)
- MON2 (MON2 regulator of endosome-to-Golgi trafficking)
- NKTR (natural killer cell triggering receptor)
- ANK3 (ankyrin 3)
- TANC1 (tetratricopeptide repeat, ankyrin repeat and coiled-coil containing 1)
- ANKRD17 (ankyrin repeat domain 17)
- CDC42BPA (CDC42 binding protein kinase alpha)
- TNKS (tankyrase)
- CNOT1 (CCR4-NOT transcription complex subunit 1)
- USP34 (ubiquitin specific peptidase 34)
- ABHD17C (abhydrolase domain containing 17C, depalmitoylase)
- P4HA1 (prolyl 4-hydroxylase subunit alpha 1)
- OGA (O-GlcNAcase)
